GSE128730 4 V 6 NERATINIB HUMAN
Homo sapiens, Enrichr library RummaGEO DrugPerturbations 2025

Study: GSE128730
Set type: genes differentially expressed after treatment with a drug or compound
Resource: https://rummageo.com/

Up-regulated or higher (1289):
AADAC, ABCA10, ABCC3, ABCG2, ABHD17C, ABLIM3, ABTB2, ABTB3, ACD, ACKR3, ACO1, ACOT11, ACOX1, ACP3, ACP7, ACSL1, ACSL5, ACSS1, ACSS2, ACTA2, ACTR3C, ADAM8, ADAMTS12, ADAMTS15, ADAMTS9,
ADGRA3, ADGRB2, ADGRF1, ADGRF3, ADGRF4, ADGRF5, ADGRG1, ADIRF, ADRB2, AFAP1, AFAP1L1, AFAP1L2, AGA, AGGF1, AGPAT3, AGPAT4, AIFM3, AK9, AKR1C1, ALDH1A3, ALDH1L1, ALDH3A1, ALDH3A2, ALOX5AP, ALPG,
ALPK3, ALPP, ALS2CL, ALX3, ALX4, AMIGO2, AMPD3, AMZ1, ANK3, ANKEF1, ANKRD13B, ANKRD65, ANKS6, ANO1, ANO9, ANOS1, ANXA10, ANXA8L1, AOPEP, AP3B2, APLP2, APOBEC3F, APOBEC3G, APOL3, APOL6,
APP, AQP3, AREG, ARHGAP24, ARHGAP30, ARHGDIB, ARHGEF19, ARHGEF3, ARHGEF35, ARHGEF37, ARHGEF40, ARK2C, ARL14, ARL4C, ARL9, ARNT2, ARRDC3, ARRDC4, ARSD, ARSJ, ASAH1, ASB16, ASB2, ASNS, ASS1,
ASTN1, ATF3, ATL1, ATMIN, ATOH8, ATP1B1, ATP2C2, AUTS2, B2M, B3GNT3, B3GNT5, B3GNT7, B3GNT9, B4GALT1, BACE2, BAIAP2L1, BARX2, BCL2L11, BCL2L13, BCR, BDKRB2, BEND5, BHLHE41, BICDL2, BIK,
BIRC2, BIRC3, BLACAT1, BLCAP, BMAL1, BMF, BMP2, BMX, BRCA1, BRD1, BRD9, BRINP2, BRK1, BSPRY, BTG2, BUB1B-PAK6, C11orf86, C1GALT1C1L, C1orf116, C1orf210, C1orf226, C1orf74, C1QTNF1, C1QTNF6, C2CD2,
C2orf68, C3, C4BPB, C5, C6orf141, CA2, CABLES1, CACHD1, CACNA2D3, CACNG4, CADM1, CALHM6, CALML3, CAMK2N1, CARD6, CARD8, CASK, CASP1, CASP10, CASP6, CATSPER4, CAV1, CAV2, CAVIN4, CCDC146,
CCDC198, CCDC71L, CCDC73, CCDC9B, CCL13, CCNYL1, CCRL2, CD1D, CD200, CD274, CD46, CD55, CD74, CD82, CDC42BPG, CDC50B, CDCP1, CDH10, CDH13, CDH15, CDKAL1, CDPF1, CDYL2, CEACAM1, CEBPG,
CENPP, CEP19, CFAP144, CFH, CFI, CHAF1B, CHEK2, CHST11, CIITA, CIZ1, CKMT1A, CKMT1B, CLDN1, CLDN14, CLDN16, CLDN7, CLXN, CMBL, CMPK2, CNDP2, CNKSR1, CNOT12, CNTNAP2, CNTNAP3, CNTNAP3B,
CNTNAP3C, COL16A1, COL17A1, COL18A1, COL22A1, COL4A5, COL4A6, COL7A1, COL8A1, COLEC12, CORO1A, CORO2A, COXFA4L3, CPA4, CPAMD8, CPNE9, CPT1A, CPT1B, CR2, CREG1, CRISPLD2, CRLF1, CRMP1, CRY2, CRYBG1,
CRYBG2, CSF1, CSF2, CSF3, CSGALNACT1, CSTA, CSTB, CTPS2, CTSC, CTSD, CTSK, CTSS, CUX1, CXCL1, CXCL16, CXCL2, CXCL3, CXCL5, CXCL6, CXCL8, CYB561A3, CYP19A1, CYP1A1, CYP24A1, CYP27A1,
CYP27C1, CYP2S1, CYP4F3, CYP4V2, CYP4X1, CYTH1, CYYR1, DACT1, DACT2, DAPP1, DBH, DCBLD1, DCUN1D2, DDB2, DDIT4, DDIT4L, DDX3Y, DDX60, DENND2B, DGLUCY, DHRS3, DHX34, DIO2, DISP3, DLL1,
DLL4, DLX3, DNAJA4, DNAJC15, DNER, DNMT3L, DOCK2, DPP4, DPYSL2, DPYSL5, DSCAM, DSG3, DTX2, DTX3L, DTX4, DUOX1, DUOX2, DUS4L, DUSP10, DUSP4, DYNLL2, DYNLT4, DYSF, E2F3, EDAR,
EDARADD, EDN1, EDNRA, EEIG1, EFEMP1, EFNB2, EFS, EGLN3, EHD3, EHF, EIF1AY, ELAPOR2, ELF3, ELF4, EN1, ENC1, ENGASE, ENKUR, ENOSF1, ENOX1, ENOX2, ENPEP, ENTPD2, EPAS1, EPCAM,
EPGN, EPHA1, EPHA2, EPHB2, EPN3, EPS8L1, EPSTI1, ERAP1, ERAP2, EREG, ERICH3, ERP27, ESR1, ESRP1, ETS2, ETV6, ETV7, EVI2B, EXOC3L4, EXT2, EXTL3, EYA2, F11R, F2R, F2RL1,
FAM107B, FAM110C, FAM120AOS, FAM185A, FAM20C, FAM227A, FANCD2, FAT2, FAT3, FAXC, FBLIM1, FBXO32, FBXW10B, FERMT1, FES, FGD2, FGFR2, FHDC1, FHIP1B, FKBP7, FKBP9, FLII, FLT1, FMN1, FMNL3,
FOXA2, FOXF2, FOXL1, FOXO3, FOXQ1, FPR2, FRK, FRMD3, FRMD4A, FRMPD4, FST, FUT1, FUT8, FXYD3, FYB1, FYN, FZD5, FZD9, FZR1, G0S2, GABBR2, GALNT15, GALNT3, GALNT5, GALNT6,
GANAB, GASK1B, GATA4, GATA6, GBA2, GBGT1, GBP1, GBP4, GBP6, GBP7, GCC1, GDA, GFPT2, GFRA2, GGCX, GIMAP2, GIPC2, GIT1, GJB2, GJB3, GJB5, GJB6, GLE1, GLIPR2, GLUL,
GLYAT, GNG2, GOLGA1, GOLGA2, GOLGA7B, GOLIM4, GOSR1, GPAT2, GPAT3, GPR153, GPR157, GPR161, GPR39, GPR87, GPRC5B, GRB10, GRB7, GRHL2, GRK3, GSAP, GSDMC, GTF2H1, GYG2, GZF1, GZMB,
H2AC6, HARBI1, HAS2, HBP1, HCAR1, HCAR3, HDAC9, HEMK2, HEPHL1, HES2, HHAT, HILPDA, HMCN1, HNMT, HOXA10, HOXA7, HOXA9, HOXB13, HOXB3, HOXB5, HOXB8, HOXD10, HOXD11, HR, HS3ST1,
HSD17B2, HTR1D, HTR7, HTRA1, HUNK, HUS1, IARS1, ICOSLG, ID2, IDH1, IDO1, IFI44L, IFIT2, IFIT3, IFITM10, IFNAR2, IFNGR1, IFNGR2, IFRD1, IGF2, IGF2BP3, IGFBP7, IGFL4, IGSF9, IKBKE,
IL13RA1, IL17D, IL17RE, IL18R1, IL1A, IL1B, IL1RN, IL20RA, IL20RB, IL22RA1, IL23A, IL24, IL36RN, IL4R, IMPDH1, INAFM2, INAVA, INHBA, INPP1, IRAK2, IRF1, IRF2, IRF6, IRX3, ITGA2,
ITGA3, ITGA6, ITGB4, ITGB6, ITPKB, ITPRIP, JAG1, JAM2, JCAD, JHY, JMJD7, JMJD7-PLA2G4B, JOSD1, KANSL1, KCND2, KCNG1, KCNJ15, KCNJ5, KCNK2, KCNMA1, KCNQ3, KCNS1, KCNS3, KDF1, KDM4A,
KDM5D, KIAA0040, KIAA1217, KIAA1614, KIF13B, KIF21B, KL, KLF10, KLF4, KLHL22, KLHL3, KLK6, KMO, KRCC1, KRT15, KRT16, KRT17, KRT19, KRT5, KRT6A, KRT6B, KRT9, KSR1, KYNU, LACC1,
LAD1, LAMA4, LAMB1, LAMB3, LAMC2, LAMP1, LAMP3, LCK, LCN2, LDAH, LDLRAP1, LFNG, LGALS9, LHFPL3, LHX1, LINGO2, LIPG, LOC102724023, LOC102724428, LOX, LPAR1, LPCAT1, LPCAT2, LPL, LRATD2,
LRP11, LRP12, LRRC75B, LRRN1, LSP1, LTBP1, LY75-CD302, LYNX1, LYPD1, LYPD3, LYPD6, LYPD6B, LZTS1, MAB21L1, MACC1, MACROD2, MAF, MAFG, MAL2, MALL, MAMDC2, MAN1A1, MANBA, MAP10, MAP3K4,
MAP3K7CL, MAP3K8, MAP7, MAPK13, MAPRE2, MAPRE3, MARVELD3, MCC, MECOM, METAP2, METTL2B, MEX3A, MFSD2A, MFSD6, MICAL2, MID2, MIER2, MILR1, MIMS2, MKRN2, MKRN2OS, MLKL, MMAB, MMACHC, MMD,
MMP1, MMP14, MMP2, MMP7, MNMIP1, MOB3B, MOCOS, MORC3, MPG, MPHOSPH8, MPP3, MPZL2, MPZL3, MRGPRX2, MRI1, MRNIP, MRPL45, MSANTD3-TMEFF1, MSX2, MTMR14, MTURN, MTUS1, MUC16, MUC4, MVB12B,
MX1, MXRA5, MYB, MYCBPAP, MYH14, MYO18A, MYO1B, MYO5C, N4BP2L1, NALCN, NALF1, NAMPT, NANOS3, NCKAP5, NCOA7, NECTIN1, NECTIN4, NEFL, NEFM, NEIL3, NETO1, NFE2L3, NFIA, NFIL3, NFKB1,
NFKBIZ, NGB, NGF, NHLRC1, NHSL2, NID1, NIT2, NKX1-2, NKX3-1, NLGN4X, NLGN4Y, NMRK1, NOMO3, NOX4, NPIPB15, NPL, NPSR1, NR1D1, NR5A2, NRCAM, NREP, NRP1, NRP2, NSG1, NSMAF,
NT5DC4, NTN4, NUP62CL, NYAP2, OAF, OAS1, OAS3, ODAPH, ODF2, OGG1, OLFML2A, OLR1, ONECUT2, OPN3, ORAI2, OSBPL1A, OSTN, OTUD1, OVCH2, OVOL1, OVOL2, P4HA2, P4HB, PABIR3, PABPC1L,
PACC1, PADI2, PAFAH2, PALLD, PAPLN, PAPPA, PAPPA2, PAQR7, PARD6G, PARP11, PARP12, PARP14, PARP9, PATJ, PATL2, PAX5, PBX1, PCDH1, PCDH18, PCDHGC3, PCSK1, PDCD10, PDCD1LG2, PDE7A, PDE8A,
PDGFB, PDHX, PDK3, PDK4, PDZD2, PER2, PERP, PEX19, PEX5L, PFKFB2, PFN4, PGAP2, PGBD5, PGCKA1, PGLYRP4, PGPEP1, PHGDH, PHLDA1, PID1, PIGS, PIK3CG, PIK3IP1, PIK3R3, PLA2G3, PLA2G4C,
PLA2G7, PLAU, PLB1, PLEKHG4B, PLEKHG6, PLIN2, PLPP2, PLXNA2, PLXNA4, PLXNB1, PMEPA1, PMP22, PNKD, PNPLA8, POLR2J3, PON2, POU2F2, PPARG, PPL, PPM1E, PPP1R3C, PPP2R2B, PRAC2, PRB3, PRDM1,
PRG2, PRKCSH, PRKG2, PROCA1, PROKR2, PRPF38B, PRPS2, PRR33, PRRG2, PRRG4, PRRT3, PRSS22, PRSS3, PRSS8, PSD4, PSG5, PSPH, PSTPIP2, PTAFR, PTGER2, PTGER4, PTGES, PTGFRN, PTHLH, PTK2B,
PTPRK, PTPRU, PTTG1IP, PTX3, PUS7, PXDN, PYCARD, RAB11FIP4, RAB17, RAB25, RAB31, RAB39A, RAD51AP2, RAP2B, RAPGEF4, RARRES1, RASA4B, RASGRF1, RASSF10, RASSF6, RASSF9, RBBP8NL, RBM28, RBM47, RBP1,
RBPMS, RCAN1, RCC2, RCSD1, REPS2, RFLNA, RFX6, RGMA, RHOD, RHOU, RIGI, RIN2, RINT1, RIPK4, RIPPLY3, RLN2, RNASE3, RNASE7, RNASEL, RNF141, RNF152, RNF175, RNF19B, RNF223, RNF43,
ROBO4, RORA, RPE65, RPS4Y1, RPS6KA2, RPS6KA6, RPS6KC1, RSAD2, RSKR, RTP4, RWDD2B, S100A14, S100A7, S100A8, S100A9, S100PBP, SAA2, SAA2-SAA4, SAA4, SACK1B, SAMD9L, SAPCD1, SC5D, SCAMP5, SCARA3,
SCEL, SCG2, SCNN1A, SCPEP1, SEC13, SEL1L3, SEMA3A, SEMA4D, SEMA5A, SEMA6D, SERPINA1, SERPINB2, SERPINB5, SERPINB8, SERPINE2, SERPINI1, SESTD1, SETD4, SFRP1, SFT2D2, SFXN5, SGPP2, SH3GL2, SH3KBP1, SH3RF2,
SH3YL1, SHB, SHC3, SHH, SHISA2, SHROOM2, SIPA1L1, SLC11A2, SLC13A4, SLC15A1, SLC15A3, SLC18B1, SLC1A3, SLC1A4, SLC1A6, SLC22A3, SLC22A5, SLC25A13, SLC25A37, SLC25A51, SLC26A7, SLC2A1, SLC2A11, SLC37A1, SLC37A2,
SLC39A8, SLC3A2, SLC40A1, SLC41A3, SLC44A5, SLC49A4, SLC52A3, SLC60A2, SLC6A11, SLC6A2, SLC6A9, SLC7A5, SLC8A1, SLC9A7, SLCO3A1, SLCO4A1, SLFN5, SLIT2, SLPI, SLTM, SMAD6, SMARCE1, SMIM29, SMOC2, SMOX,
SMPD1, SMPX, SMTNL1, SMYD2, SNAI2, SND1, SNN, SNX25, SOCS2, SOD2, SORBS1, SORBS2, SORL1, SOWAHB, SOX13, SOX4, SOX7, SOX9, SPATA18, SPATA32, SPATA46, SPATS2L, SPDYE2, SPINT1, SPNS1,
SPOCD1, SPOCK1, SPRR1B, SPRR2A, SPRR2D, SQSTM1, SRGAP2, SRPX2, SRXN1, SSPN, SSTR2, ST14, ST3GAL1, ST6GALNAC2, STAT3, STAT5A, STC1, STC2, STEAP1, STEAP4, STIM1, STON2, STRADB, STX17, STX3,
STX6, SULF1, SULF2, SUN2, SUSD2, SVEP1, SVIL, SYK, SYNDIG1, SYNE4, SYPL1, SYT12, SYT14, SYTL5, TAAR1, TACSTD2, TAGLN3, TAS2R3, TATDN2, TBC1D13, TBC1D3I, TBC1D8, TBL1X, TBX1, TBX3,
TCF7, TCF7L1, TCIM, TEAD2, TEF, TENT4A, TES, TFAP2C, TFF2, TFPI, TGIF2, THBD, THBS2, THNSL2, THRB, THSD7B, THUMPD3, THY1, TIMP3, TIMP4, TINAGL1, TIRAP, TLR2, TLR3, TLR6,
TM6SF1, TMCO4, TMEM101, TMEM117, TMEM121B, TMEM125, TMEM154, TMEM156, TMEM164, TMEM171, TMEM200C, TMEM229B, TMEM237, TMEM268, TMEM52B, TMEM71, TMEM79, TMEM80, TMEM98, TMOD2, TMPRSS2, TMSB4Y, TMT1A, TNFAIP2, TNFAIP3,
TNFAIP8, TNFRSF11B, TNFRSF14, TNFRSF19, TNFRSF1B, TNFRSF21, TNFSF10, TNFSF13, TNFSF14, TNIK, TNIP1, TNIP3, TNK1, TNNC1, TNNI1, TNNI2, TNNT3, TNS3, TNS4, TOX, TOX4, TP53INP1, TP63, TP73, TPGS2,
TRAF1, TRAF3IP2, TRAF5, TRAPPC11, TRAT1, TRIB1, TRIB2, TRIM16, TRIM2, TRIM21, TRIM22, TRIM29, TRIM56, TRIM6-TRIM34, TRMT10B, TRMT2B, TSEN2, TSKU, TSPAN13, TSTD1, TTC39C, TTLL10, TTLL3, TUBB, TYRO3,
UAP1L1, UBA7, UBAP1, UBB, UBE2D4, UBXN10, UGT1A1, UGT1A10, UGT1A3, UGT1A4, UGT1A6, UGT1A7, UGT2B7, UHRF2, ULBP2, UNC13D, UPK1B, URGCP, USP18, USP40, USP9Y, UTP25, UTY, VASH2, VAV2,
VAV3, VEGFA, VEGFC, VEPH1, VGLL1, VGLL2, VGLL4, VHL, VIPAS39, VNN1, VOPP1, VPS26C, VSNL1, VWA2, VWA5A, WARS1, WDR45B, WEE1, WFDC2, WIPF3, WNT10A, WNT16, WNT5A, WNT7A, WNT7B,
WSB1, WT1, XAF1, XCL1, XDH, XKR6, XXYLT1, XYLT1, YJEFN3, ZBED2, ZBED3, ZBTB8B, ZC3H12A, ZC4H2, ZDHHC13, ZDHHC9, ZFP62, ZFY, ZKSCAN2, ZMYND15, ZNF175, ZNF189, ZNF195, ZNF3, ZNF343,
ZNF385B, ZNF395, ZNF440, ZNF548, ZNF552, ZNF577, ZNF608, ZNF69, ZNF704, ZNF789, ZNF79, ZNF853, ZNF860, ZNF862

Down-regulated or lower (1257):
AAAS, ABCA3, ABCB1, ABI3, ACADM, ACBD7, ACOX2, ACSS3, ACTC1, ACTN1, ACTN2, ACTR3, ACTRT3, ACVRL1, ADAMTS1, ADAMTS10, ADAMTS6, ADAMTSL1, ADAMTSL4, ADAMTSL5, ADCY5, ADGRA2, ADGRB3, ADGRD2, ADGRE1,
ADGRL1, ADGRL2, ADHFE1, ADIPOR2, ADORA1, ADRB1, AGAP2, AGER, AGMAT, AJAP1, AKAP8, AKIRIN2, AKR1B10, AKR1E2, ALAS1, ALDH1L2, ALDH2, ALDH5A1, ALPK2, ALX1, AMFR, AMOTL2, AMPH, AMY2B, ANAPC7,
ANKH, ANKLE1, ANKRD1, ANKRD27, ANKRD6, ANO2, ANO4, ANO5, ANPEP, ANXA6, AP1M1, AP3M2, AP4B1, AP5B1, APBA2, APBB1IP, APCDD1L, APEH, APH1B, ARC, ARF1, ARF4, ARHGAP17, ARHGAP28, ARHGAP40,
ARHGAP44, ARHGAP6, ARHGEF25, ARID3A, ARL2BP, ARL6IP1, ARMCX2, ARRB2, ARSG, ARSI, ARSL, ASIC1, ASPNAT, ASRGL1, ATG16L2, ATG9B, ATP2A3, ATP6V0A4, ATP8B3, ATRNL1, AXIN2, AZIN2, B4GALNT3, BAG2, BAIAP2L2,
BAIAP3, BAK1, BARHL2, BBS2, BCKDHB, BCL11A, BDNF, BEAN1, BEND4, BEX4, BLOC1S5, BMP8B, BMS1, BOP1, BRD2, BRME1, BTBD1, BTG3, BTN2A1, BTN2A2, BTNL9, BUB1, C10orf62, C19orf12, C1QL1,
C1QTNF8, C3orf18, C6orf47, C6orf62, C6orf89, C8orf33, C8orf88, CA8, CABP1, CACNA1A, CACNA1H, CALM3, CAMK2G, CAMKK1, CAPN3, CAPN6, CAPZA1, CASP4, CAVIN2, CBFA2T3, CCDC174, CCDC184, CCDC70, CCDC8, CCDC80,
CCDC89, CCL28, CCN2, CCN3, CCND1, CCNI, CD19, CD40, CD68, CDC37, CDC50A, CDC7, CDH11, CDIP1, CDK2, CDK20, CDKL2, CDKN1B, CDKN2C, CDYL, CELF2, CEP162, CEP89, CERS4, CES2,
CES3, CFAP251, CFAP46, CFH, CFL2, CFLAR, CGREF1, CHPT1, CHRAC1, CHRD, CHRDL1, CHRM3, CHRNA9, CHRNB1, CHST10, CIDEA, CILP2, CIMIP2C, CITED2, CKAP2, CKB, CKS2, CLCNKB, CLDN11, CLDN5,
CLEC11A, CLEC12B, CLEC9A, CLIP3, CLMN, CLMP, CLPB, CLPX, CLUH, CMTM3, CNIH3, CNMD, CNN1, CNN3, CNNM1, CNOT11, CNTD1, COASY, COCH, COL1A1, COL23A1, COPZ2, COQ7, CORO1C, CPEB1,
CPNE2, CPNE7, CPNE8, CPQ, CRBN, CREB3L1, CRHR1, CRISPLD1, CRK, CRTAP, CRY1, CS, CSDC2, CSGALNACT2, CSH2, CSPG4, CSRNP1, CSRP1, CT45A10, CTBP2, CTCFL, CTNNA1, CTNNA2, CTNNB1, CTTN,
CUL7, CXCR4, CYB5B, CYB5D2, CYB5R2, CYB5R4, CYFIP2, CYP26C1, CYRIB, DACH1, DAW1, DAZAP2, DCAF12L1, DCAF12L2, DCAF6, DCHS1, DCLRE1B, DCP1B, DCTN2, DDN, DDX10, DDX19A, DEF6, DEGS1, DEK,
DFFA, DGAT1, DHCR24, DHX38, DIPK1B, DIRAS1, DKK1, DKK3, DLC1, DLX4, DMBX1, DMRT3, DMTN, DNAJA3, DNAJC14, DNAJC5G, DNALI1, DNASE1L2, DNM3, DNPEP, DPH1, DPH3, DPYSL4, DR1, DRAM1,
DRC11, DRD5, DSCAML1, DTNA, DUSP12, DUSP3, DUSP5, DUSP8, DYNC1LI1, ECHDC3, ECM1, ECSCR, EDA, EDNRB, EEF1A2, EEF1E1, EFEMP2, EFNB1, EFNB3, EFR3B, EGF, EGFLAM, EGLN1, EGR1, EGR4,
EHD2, EID1, EID2, EIF1B, ELAC2, ELAVL1, ELFN1, ELFN2, ELMOD1, ELOVL3, ELOVL4, EMC10, EML1, EMP1, EMP3, ENDOD1, ENPP2, ENTREP1, EPB41L3, EPDR1, EPHA10, EPHB1, ERBB3, ERC2, ERCC2,
ERG, ERVMER34-1, ERVV-2, ESAM, ESPNL, ESRRB, ESYT1, ESYT3, ETV1, ETV4, ETV5, EXOG, EXT1, EXTL2, EZR, F3, F7, FAHD1, FAM133A, FAM216A, FAM43B, FAM50B, FAM78A, FAM81A, FANCE,
FBH1, FBLN2, FBLN5, FBLN7, FBN3, FBXL2, FBXL5, FBXL7, FBXO17, FBXO25, FBXO43, FBXO9, FCHO1, FERMT2, FGF1, FGF12, FGF13, FGF5, FGFR1, FGFR3, FGFR4, FHL2, FHOD1, FIP1L1, FKBP4,
FKBPL, FLOT1, FLT4, FMN2, FNDC10, FOLR2, FOXA3, FOXD1, FOXD2, FOXG1, FOXN4, FOXO6, FUOM, FUT4, FZD2, GABRA5, GABRB3, GABRG3, GALNT17, GAP43, GATM, GBE1, GDF6, GDI2, GDPD5,
GEMIN4, GFI1, GFRA1, GGT7, GINS3, GIPC3, GLB1L2, GLDC, GLIPR1L1, GLMP, GLS2, GLYATL2, GMNN, GMPR, GNAI2, GNAI3, GNAL, GNAO1, GNAZ, GNG7, GNGT2, GOLGA7, GOLGA8S, GOT2, GPANK1,
GPAT4, GPC3, GPC5, GPC6, GPD1L, GPER1, GPIHBP1, GPR3, GPR4, GPR78, GPR85, GPR88, GPRASP2, GPRIN1, GPSM3, GPX3, GRAMD1B, GRAP2, GREM2, GRID1, GRID2, GRIK4, GRIN2D, GRIN3A, GRIP2,
GRSF1, GRTP1, GSC, GSPT1, GSTM2, GSTT1, GTF2H4, GTPBP4, GUCY1B1, H2AC25, H3C7, HAND2, HCN4, HDIP1, HEATR3, HEXIM1, HEYL, HFM1, HGFAC, HHEX, HHIPL1, HHLA1, HID1, HLA-DMA, HLA-DOB,
HLA-DQB2, HLA-DRB1, HLA-DRB5, HMGA1, HMGN4, HMX2, HNRNPF, HOXB2, HOXC10, HOXC13, HOXC4, HOXC6, HOXC8, HPDL, HS3ST3A1, HS6ST2, HSD17B11, HSD3B7, HSP90AA1, HSPA2, HSPB6, HTR1B, HYLS1, ICA1, IFFO1,
IFITM2, IGF2BP1, IGFBPL1, IGSF1, IKBIP, IKBKB, IL10RA, IL12RB2, IL18, IL27RA, IL2RB, IL36R, IMPDH2, INPP5J, INPP5K, IQGAP2, IQSEC3, IRAK1BP1, ISL1, ISM1, IST1, ITGA2B, ITGA4, ITGA5, ITGA7,
ITGA9, ITGAD, ITGAM, ITGAX, ITGBL1, ITM2A, ITPRIPL1, JADE1, JAK3, JPT2, JUN, KBTBD11, KBTBD12, KBTBD8, KCNB2, KCNH8, KCNIP3, KCNJ11, KCNJ8, KCNK5, KCNQ4, KCTD4, KCTD5, KCTD6, KHDRBS3,
KIAA0513, KIF17, KIF26A, KIF26B, KIFC3, KIRREL2, KLHL26, KLHL35, KLRF1, KRI1, L3MBTL4, LAMC3, LAMP5, LARGE2, LARS2, LAYN, LDLRAD4, LEPROT, LETM2, LHX2, LHX6, LHX8, LIMA1, LIMS2, LLGL1,
LMCD1, LMF1, LMNB2, LMX1B, LOXL1, LPAR5, LRCOL1, LRFN1, LRFN5, LRRC10B, LRRC3, LRRC36, LRRC4B, LRRC4C, LRRC8E, LRRN4, LTBP3, LTBP4, LUC7L, LUM, LYRM2, LZTS3, M1AP, MAEA, MAG,
MAGEH1, MAGEL2, MAK16, MAP3K12, MAP3K15, MAPKAPK3, MAPRE2, MAPT, MARCHF3, MATN2, MBIP, MC1R, MCAM, MCF2L, MCM3, MCM6, MCMBP, MCU, MCUR1, MDGA2, MEI1, MEIOC, MEIOSIN, MEIS3, MEOX2,
METAP1, METTL16, METTL6, MFAP5, MGLL, MGMT, MICU1, MLC1, MLH1, MMP1, MMP19, MOAP1, MOCS1, MOGAT2, MOK, MORC2, MPP7, MPV17L, MRAS, MRC2, MRGPRF, MRPL30, MRPS25, MRPS27, MRS2,
MSLN, MSRB3, MT1M, MTFR1, MTHFD1, MUC1, MVP, MX2, MXD4, MXRA8, MYBPC2, MYEF2, MYEOV, MYL9, MYLIP, MYO15B, MYO3A, MYO7A, MYO7B, MYOM3, MYRF, MYRIP, NAGA, NALF2, NANOS3,
NAP1L3, NBPF6, NCAM2, NCAPH, NCCRP1, NDN, NDST4, NEFH, NEK3, NES, NFATC1, NHERF1, NHLRC1, NIP7, NKD2, NKX2-1, NKX2-8, NKX3-2, NKX6-1, NLGN2, NLRP1, NLRP11, NME1-NME2, NME4, NMT1,
NMT2, NOA1, NOCT, NPAS1, NPR1, NPRL2, NPRL3, NPTX1, NPTXR, NPY2R, NR2F2, NR4A1, NRBF2, NRG2, NRK, NRXN2, NSUN7, NT5DC3, NT5E, NTN1, NTNG2, NUDT19, NUP93, NUTM2D, NVL,
NXF3, OAT, OCA2, OGDHL, OGFOD1, OLFM2, OLFML3, OLIG1, OPN4, OR13G1, OR2T8, OR2W3, ORC3, OTOF, OTOG, OTOP2, OTULINL, OVGP1, OXNAD1, OXTR, PA2G4, PABPC1, PABPC5, PAFAH1B1, PAICS,
PAK1IP1, PALD1, PALM, PALM3, PAQR6, PARN, PARP3, PAX2, PAX8, PAX9, PBX3, PCBP1, PCBP2, PCCB, PCDH10, PCDHB5, PCDHB6, PDE2A, PDE3B, PDE4A, PDE6B, PDGFRB, PDLIM3, PDPN, PDSS1,
PDXDC1, PELI2, PFKM, PFKP, PGAM4, PGAP1, PGAP4, PGBD1, PGGHG, PGR, PHAF1, PHETA2, PHF1, PHF21B, PHOSPHO1, PHTF1, PHYHD1, PHYHIPL, PIANP, PIEZO2, PITPNA, PKDCC, PKN3, PLAC1, PLAC8,
PLAT, PLCB2, PLCB4, PLD5, PLEKHA4, PLEKHG4, PLEKHG7, PLEKHO2, PLIN3, PLK2, PLK5, PLPBP, PLPPR2, PLPPR5, PLTP, PLVAP, PLXDC2, PNMA3, PNMA8A, PNPLA3, PNPLA7, PNRC1, PODXL2, POLR1A, POLR1B,
POLR2B, POLR3B, POU3F3, POU4F1, PPFIA2, PPFIA4, PPFIBP2, PPM1H, PPME1, PPP1CC, PPP1R11, PPP1R16B, PPP2R2C, PPP3CA, PPY, PRAME, PRC1, PRDM13, PRDM16, PRDX3, PRKD1, PRKG1, PRMT5, PROS1, PRPS1L1,
PRR22, PRRX1, PRSS21, PSG4, PSG7, PSG9, PTGES3, PTGIR, PTGIS, PTH2R, PTK2, PTMS, PTPN22, PTPN7, PTPRH, PTPRN2, PTPRU, PWP1, PXMP2, PXMP4, QNG1, QPRT, QRFPR, RAB4A, RAB6B,
RACGAP1, RAD18, RAD51AP1, RADIL, RANBP9, RAP1GAP2, RARS2, RASGEF1A, RASGEF1C, RASSF1, RBBP8, RBFOX3, RBM11, RBM5, RBM6, RBMS3, RBMXL1, RBP7, RDH10, REC8, REEP1, RFC5, RFPL4A, RFTN1, RGS12,
RGS3, RHOA, RHPN2, RIC8B, RIMKLB, RIMS4, RIOK1, RIPK1, RND2, RNF123, RNF145, RNF157, RNF185, RNF41, RNF5, RNGTT, RNPS1, RPL39L, RPL7L1, RPP25, RPS6KL1, RRAGD, RSPO4, RSU1, RTEL1,
RTL9, RTN1, RTN4RL1, RUNX3, RUSC2, RYR1, S100Z, SACK1D, SALL2, SAMD3, SAR1A, SAV1, SAXO5, SBSN, SCFD2, SCN1B, SCN4A, SCN4B, SCN5A, SDAD1, SDC2, SDHD, SEC22B, SEH1L, SELPLG,
SEMA3E, SEMA3G, SEMA6B, SENP6, SERPINE1, SERPINF1, SERPING1, SF3B3, SGCB, SGSM1, SH3BGRL, SH3BP5, SH3BP5L, SHC1, SHCBP1, SHF, SHISA3, SHISAL2B, SIAE, SIGMAR1, SKIC2, SLAIN1, SLC12A5, SLC13A5, SLC16A5,
SLC17A9, SLC1A7, SLC25A23, SLC25A37, SLC25A41, SLC27A6, SLC29A1, SLC29A2, SLC2A3, SLC35A1, SLC35F2, SLC35F3, SLC35G1, SLC38A3, SLC7A10, SLC7A6OS, SLC9A5, SLCO4C1, SLFN11, SLFN13, SMAP1, SMARCA4, SMARCD3, SMIM8, SMTNL2,
SNAI1, SNAP91, SNAPC1, SNPH, SNRNP48, SNTB1, SNX14, SNX6, SOX1, SOX12, SOX18, SOX30, SP8, SPARC, SPATA6, SPDEF, SPDL1, SPEM1, SPINK13, SPINK5, SPMIP8, SPRED3, SPRY4, SPSB4, SPTB,
SRGN, SSBP3, SSR1, SSR3, SSTR5, ST3GAL2, ST6GALNAC3, STAG3, STARD7, STARD8, STEAP1B, STING1, STOM, STX2, STXBP1, STXBP6, SUCLA2, SULT4A1, SUN3, SUOX, SUSD4, SYDE1, SYN1, SYN3, SYNCRIP,
SYNGR3, SYT17, SYT9, TAF3, TAGLN, TANGO6, TARS3, TBC1D31, TBC1D3L, TBX18, TCEA3, TCEAL2, TCF15, TCF21, TDP2, TDRD5, TDRP, TEAD4, TENT5B, TERF2, TESC, TEX19, TFPI2, TFR2, TGFB1,
TGFBI, TGFBR3, TGM1, THBS3, THSD1, TIE1, TIMELESS, TIMM22, TIMM23, TIMP1, TJP3, TK2, TLCD5, TLE2, TMED6, TMEM106A, TMEM108, TMEM163, TMEM176B, TMEM185B, TMEM215, TMEM266, TMEM43, TMEM47, TMEM63C,
TMEM74, TMEM74B, TMT1B, TNFRSF1A, TNFRSF8, TNFSF9, TNXB, TOB1, TOX2, TP53I11, TPM1, TPM2, TPSG1, TRAPPC9, TRIM42, TRIM55, TRIM58, TRIM59, TRIM9, TRO, TROAP, TRPC4, TRPM2, TRPV4, TSHZ3,
TSLIG2, TSPAN10, TSPAN9, TSPYL5, TTC14, TTC28, TTK, TUBB2A, TUBB2B, TUBB4A, TUBB6, TWIST2, TXNDC5, UAP1, UBE2G1, UBE2J1, UBE3D, UBXN8, UCHL1, UCP2, UGT3A2, UGT8, UMAD1, UNG, URI1,
USP2, USP30, USP7, VARS2, VASH1, VAV1, VILL, VIM, VLDLR, VPS36, VPS53, WARS2, WDFY2, WDFY4, WDR33, WDR62, WIF1, WNK4, WNT10B, WNT3, WRNIP1, WSB2, XPC, XPO6, YARS2,
YBX2, YWHAH, ZC3H7A, ZCCHC24, ZDHHC11, ZDHHC7, ZFP28, ZFP37, ZFP82, ZFYVE28, ZIC2, ZIK1, ZNF135, ZNF208, ZNF239, ZNF251, ZNF257, ZNF280A, ZNF280B, ZNF300, ZNF334, ZNF34, ZNF415, ZNF429, ZNF454,
ZNF467, ZNF470, ZNF485, ZNF502, ZNF521, ZNF549, ZNF566, ZNF568, ZNF578, ZNF582, ZNF607, ZNF667, ZNF671, ZNF677, ZNF699, ZNF7, ZNF729, ZNF730, ZNF738, ZNF75A, ZNF792, ZNF804A, ZNF835, ZNF843, ZNF879,
ZNF883, ZP3, ZSCAN1, ZSCAN18, ZSCAN26, ZWINT, ZYG11A
